# BRD-K54256913_-666_MCF7_24.0_h_10.0_um

Organism: Homo sapiens
Source: Harmonizome dataset LINCS L1000 CMAP Signatures of Differentially Expressed Genes for Small Molecules
Set type: small molecule perturbation
Association: gene-small molecule associations by differential expression of gene following small molecule perturbation
Measurement: gene expression by L1000 assay

Increased expression (69):
- 1060P11.3
- ACTN4 (actinin alpha 4)
- AGRN (agrin)
- ALCAM (activated leukocyte cell adhesion molecule)
- AREG (amphiregulin)
- ARNT2 (aryl hydrocarbon receptor nuclear translocator 2)
- BTG1 (BTG anti-proliferation factor 1)
- BTG2 (BTG anti-proliferation factor 2)
- CAPN2 (calpain 2)
- CASP10 (caspase 10)
- CAST (calpastatin)
- CAV1 (caveolin 1)
- CAV2 (caveolin 2)
- CCL5 (C-C motif chemokine ligand 5)
- CCND2 (cyclin D2)
- CD40 (CD40 molecule)
- CDH1 (cadherin 1)
- CDKN1A (cyclin dependent kinase inhibitor 1A)
- COL18A1 (collagen type XVIII alpha 1 chain)
- CSTA (cystatin A)
- CX3CR1 (C-X3-C motif chemokine receptor 1)
- DDB2 (damage specific DNA binding protein 2)
- DDIT4 (DNA damage inducible transcript 4)
- EXT1 (exostosin glycosyltransferase 1)
- FDXR (ferredoxin reductase)
- FGFR2 (fibroblast growth factor receptor 2)
- FOSL1 (FOS like 1, AP-1 transcription factor subunit)
- FTH1 (ferritin heavy chain 1)
- GAA (alpha glucosidase)
- GADD45A (growth arrest and DNA damage inducible alpha)
- GPC4 (glypican 4)
- GREM1 (gremlin 1, DAN family BMP antagonist)
- H1-2 (H1.2 linker histone, cluster member)
- H2AC6 (H2A clustered histone 6)
- H2BC12L (H2B clustered histone 12 like)
- H2BC21 (H2B clustered histone 21)
- H2BC4 (H2B clustered histone 4)
- H2BC5 (H2B clustered histone 5)
- H2BC6 (H2B clustered histone 6)
- HMG20B (high mobility group 20B)
- IER5 (immediate early response 5)
- IGFBP7 (insulin like growth factor binding protein 7)
- ITGA3 (integrin subunit alpha 3)
- ITGB5 (integrin subunit beta 5)
- KRT81 (keratin 81)
- LMNA (lamin A/C)
- MVP (major vault protein)
- NT5E (5'-nucleotidase ecto)
- P4HB (prolyl 4-hydroxylase subunit beta)
- PIEZO1 (piezo type mechanosensitive ion channel component 1 (Er blood group))
- PIK3R3 (phosphoinositide-3-kinase regulatory subunit 3)
- PLXNB2 (plexin B2)
- PYGB (glycogen phosphorylase B)
- RAI14 (retinoic acid induced 14)
- RAP1GAP (RAP1 GTPase activating protein)
- RGCC (regulator of cell cycle)
- RPS27L (ribosomal protein S27 like)
- SDC1 (syndecan 1)
- SESN1 (sestrin 1)
- SGK1 (serum/glucocorticoid regulated kinase 1)
- TGFA (transforming growth factor alpha)
- TIMP1 (TIMP metallopeptidase inhibitor 1)
- TIPARP (TCDD inducible poly(ADP-ribose) polymerase)
- TPM1 (tropomyosin 1)
- TRIM2 (tripartite motif containing 2)
- TUBA4A (tubulin alpha 4a)
- VAMP1 (vesicle associated membrane protein 1)
- ZDHHC11 (zDHHC palmitoyltransferase 11)
- ZMAT3 (zinc finger matrin-type 3)

Decreased expression (52):
ATAD2 ATP9A BLM C1R C1S CASP2 CCNE2 CD34 CDC25A CDC6 CDCA4 CDK1 CGRRF1 CHEK1 CHEK2 COL6A3 CPNE3 DCK DTL EAPP FAR2 FEN1 GDI2 GINS1 GINS2
H4C3 HELLS KIF11 MCM10 MCM2 MCM3 MCM4 MCM5 MCM6 ME2 MSH2 MSH6 NET1 PLCB1 POLE2 PRIM1 RBBP4 SLC29A1 SRSF3 SRSF7 TFPI TMEM14A TMEM97 TMX1 TOPBP1
UBR7 WEE1
